# SC-19220-7090

Organism: Homo sapiens
Source: Harmonizome dataset CMAP Signatures of Differentially Expressed Genes for Small Molecules
Set type: small molecule perturbation
Association: gene-small molecule associations by differential expression of gene following small molecule perturbation
Measurement: gene expression by microarray

Increased expression (99):
- NXT2 (nuclear transport factor 2 like export factor 2)
- TRIM23 (tripartite motif containing 23)
- RAB5A (RAB5A, member RAS oncogene family)
- SETD1B (SET domain containing 1B, histone lysine methyltransferase)
- OR7E47P (olfactory receptor family 7 subfamily E member 47 pseudogene)
- IGHG1 (immunoglobulin heavy constant gamma 1 (G1m marker))
- POLR3G (RNA polymerase III subunit G)
- POFUT1 (protein O-fucosyltransferase 1)
- PTPN12 (protein tyrosine phosphatase non-receptor type 12)
- RPS28 (ribosomal protein S28)
- STX7 (syntaxin 7)
- TMEM63A (transmembrane protein 63A)
- REPS1 (RALBP1 associated Eps domain containing 1)
- PPP2R5B (protein phosphatase 2 regulatory subunit B'beta)
- CEP290 (centrosomal protein 290)
- RBM8A (RNA binding motif protein 8A)
- SUGP2 (SURP and G-patch domain containing 2)
- PIGO (phosphatidylinositol glycan anchor biosynthesis class O)
- DOCK6 (dedicator of cytokinesis 6)
- ENGASE (endo-beta-N-acetylglucosaminidase)
- CHST10 (carbohydrate sulfotransferase 10)
- SORBS3 (sorbin and SH3 domain containing 3)
- SMURF1 (SMAD specific E3 ubiquitin protein ligase 1)
- AAMDC (adipogenesis associated Mth938 domain containing)
- ZSCAN26 (zinc finger and SCAN domain containing 26)
- LTB4R (leukotriene B4 receptor)
- CXCR4 (C-X-C motif chemokine receptor 4)
- DYSF (dysferlin)
- MAP3K9 (mitogen-activated protein kinase kinase kinase 9)
- MR1 (major histocompatibility complex, class I-related)
- LMF2 (lipase maturation factor 2)
- ANKRD12 (ankyrin repeat domain 12)
- ATP9A (ATPase phospholipid transporting 9A)
- MSI1 (musashi RNA binding protein 1)
- CDK2 (cyclin dependent kinase 2)
- USP34 (ubiquitin specific peptidase 34)
- BHLHE41 (basic helix-loop-helix family member e41)
- SMIM8 (small integral membrane protein 8)
- TUBA3C (tubulin alpha 3c)
- TDRD3 (tudor domain containing 3)
- BMP2K (BMP2 inducible kinase)
- CSTA (cystatin A)
- SLC39A9 (solute carrier family 39 member 9)
- GATA4 (GATA binding protein 4)
- CDK3 (cyclin dependent kinase 3)
- AP3B1 (adaptor related protein complex 3 subunit beta 1)
- BUB1 (BUB1 mitotic checkpoint serine/threonine kinase)
- WDR1 (WD repeat domain 1)
- UBXN1 (UBX domain protein 1)
- ABCD1 (ATP binding cassette subfamily D member 1)
- LONP2 (lon peptidase 2, peroxisomal)
- MTUS1 (microtubule associated scaffold protein 1)
- ZNF767P (zinc finger family member 767, pseudogene)
- ADPRM (ADP-ribose/CDP-alcohol diphosphatase, manganese dependent)
- GALC (galactosylceramidase)
- MST1L (macrophage stimulating 1 like (pseudogene))
- SFI1 (SFI1 centrin binding protein)
- DUSP7 (dual specificity phosphatase 7)
- CCDC93 (CCC complex scaffolding subunit CCDC93)
- MZF1 (myeloid zinc finger 1)
- HSPG2 (heparan sulfate proteoglycan 2)
- PALM (paralemmin)
- TTC28 (tetratricopeptide repeat domain 28)
- MRNIP (MRN complex interacting protein)
- PARPBP (PARP1 binding protein)
- PITPNM1 (phosphatidylinositol transfer protein membrane associated 1)
- LIG3 (DNA ligase 3)
- HPS1 (HPS1 biogenesis of lysosomal organelles complex 3 subunit 1)
- PRPH (peripherin)
- GPR107 (G protein-coupled receptor 107)
- PICALM (phosphatidylinositol binding clathrin assembly protein)
- POGZ (pogo transposable element derived with ZNF domain)
- ITGA6 (integrin subunit alpha 6)
- PCDHB8 (protocadherin beta 8)
- ZFAND6 (zinc finger AN1-type containing 6)
- ATXN2L (ataxin 2 like)
- STX3 (syntaxin 3)
- PLD2 (phospholipase D2)
- AP2A2 (adaptor related protein complex 2 subunit alpha 2)
- GPC4 (glypican 4)
- CACNB2 (calcium voltage-gated channel auxiliary subunit beta 2)
- ZHX3 (zinc fingers and homeoboxes 3)
- MARK2 (microtubule affinity regulating kinase 2)
- SS18 (SS18 subunit of BAF chromatin remodeling complex)
- ZNF16 (zinc finger protein 16)
- ZNF350 (zinc finger protein 350)
- ZNF816 (zinc finger protein 816)
- FAXDC2 (fatty acid hydroxylase domain containing 2)
- PARD3 (par-3 family cell polarity regulator)
- ARNT (aryl hydrocarbon receptor nuclear translocator)
- DDX17 (DEAD-box helicase 17)
- MT1G (metallothionein 1G)
- KDM4C (lysine demethylase 4C)
- MYL6 (myosin light chain 6)
- CA12 (carbonic anhydrase 12)
- DAPP1 (dual adaptor of phosphotyrosine and 3-phosphoinositides 1)
- ALDH1B1 (aldehyde dehydrogenase 1 family member B1)
- SF3A2 (splicing factor 3a subunit 2)
- CA11 (carbonic anhydrase 11 (inactive))

Decreased expression (99):
ACVR2B, APOLD1, ARHGEF3, B3GNT4, BBC3, BCAS1, BGLAP, BIK, BTF3P11, C21orf91, CATSPERZ, CCDC57, CCDC68, CIAO3, CNPY3, CORO1A, CRELD1, DNAAF2, DSE, DUSP13B, ECHDC3, ENTREP1, FAAH, FANCC, GABPA,
GPBP1L1, GPR19, GRTP1, H2AC11, H2AC13, HROB, IL15RA, IRAK4, IRF6, JMJD4, KIAA0894, LHPP, LIN7B, LOC390998, LRRC42, MAFB, MAP3K20, MUL1, NALF2, NCAM2, NEK11, NUDT18, NUP62CL, PARD6A, PCSK7,
PDLIM2, PEX26, PIGL, PIK3R2, PLD3, PLEKHM2, POLL, PPP1R3C, PRR3, RAB11FIP5, RAB3A, RARS1, RRP9, SETD1A, SLC12A8, SLC35C1, SLC39A7, SMG1, SND1-IT1, SOX12, SOX3, SPHK1, SPINK5, SRPX, SUN2,
SYCP2, TAF4B, TAP1, TBC1D17, TMEM115, TMSB15A, TP53BP2, TSC22D4, TTC4, TTLL1, TUBG2, UBXN6, UNC119, URM1, USB1, USP5, VPS33A, VSIG10, WNT16, YEATS2, ZBTB39, ZBTB48, ZNF204P, ZNF276
